# CPC009 HEPG2 6H-BRD-K24705176-10.0

Organism: Homo sapiens
Source: Enrichr library LINCS L1000 Chem Pert
Set type: genes differentially expressed after treatment with a drug or compound
Resource: https://clue.io/

Up-regulated or higher (50):
ADAMTS7, AGK, APOC4, ARID4B, ARMH3, ATP6AP2, ATP6V0E1, BRCA2, C6orf62, CALU, CCNB1, CDC27, CEBPZ, CLDN18, COPZ2, DSP, EDA, ELK4, FAM131B, FBXO11, FDFT1, GAPDH, GCAT, GPRASP3, GTF2E2,
H3C8, HAB1, HDC, HLTF, HMGA2, HUS1, IFT122, KAZN, MBNL1, NFKBIB, NRP2, PELO, POLD4, PPP1R7, PSG3, PSMD9, RAB27A, SLC27A3, SLC5A6, TBC1D31, TIMM9, TNK2, USP14, VIPAS39, ZNF329

Down-regulated or lower (32):
ICAM3, PTPN12, CIB2, EAF2, ATP5PO, CASS4, IGFBP1, IMPG1, HCG4B, JAG2, DECR2, AKAP13, ERLIN1, CUL9, KRIT1, IGFBP2, JPT2, LLPH, ABHD2, DHRS2, UGDH, CNOT6, RELB, KIF14, HLA-F-AS1,
PDIA6, PKLR, NOP14-AS1, FBLN1, SCYL3, ADGRE5, YME1L1
